ISG20
Homo sapiens, Harmonizome dataset CM4AI KOLF21J CRISPRi Gene Perturbation Atlas

interferon stimulated exonuclease gene 20kDa.  (NCBI Entrez Gene Database, 3669)

Set type: gene perturbation
Association: gene-gene perturbation associations by differential expression of gene A following perturbation of gene B
Measurement: gene expression by RNA-seq

Increased expression (215):
NPPA, PIK3IP1, SLC2A5, SFRP5, EXTL1, VSX2, THBD, CYP3A43, GABRG1, WNT5A, KRT222, HAPLN2, KRTAP13-4, ASCL3, LRRTM1, VTN, SLC51B, KLHL34, FAM151A, RORC, CFAP65, CLDN16, OCSTAMP, KCNE2, GUCA1C,
TIFAB, HBA2, SLC22A11, CD5, FABP9, CLEC12B, NCBP2L, NTRK2, SF3B3, CLNS1A, CLEC12A, FAM180B, XCL1, ASB12, REN, SHCBP1L, TAL2, SLC23A3, TNIP3, ASMT, PTGFR, SFTPB, SLC16A8, TYROBP, KCNJ9,
ZNF208, IRX1, CD14, CELF3, TMEM176A, CELA3A, NDST4, TM4SF1, PEAR1, OR2J3, SLC15A5, LITAFD, PDC, CEACAM8, C1QTNF9B, OR1C1, ASB4, TSPAN1, IMPG1, UGT2B4, FGFBP1, PKD2L1, TNNC1, PNLIPRP2, CIMAP1D,
LINC02798, H3C3, ACP4, TERB1, CCDC187, DEPP1, FYB1, KY, SAA2, ATP2B3, CCR8, SLC25A16, TMIE, LOC124901872, PRB4, OASL, PCDHA6, ACOT4, ZNF436, ATP13A5, CCDC17, C4orf17, TNFRSF14, GJD2, GJD4,
CREB3L3, GDF10, TLR4, OVOL3, FCER2, GOLGA6L4, C3orf80, TBX20, CPB1, DNAJC22, CEBPE, CERKL, TESPA1, SERPINB11, ANKRD65, MAP3K19, SULT2A1, APOC4, DRD3, ACCSL, C18orf63, ACSM4, PRSS57, ERMN, TBPL2,
LRRC32, TTBK1, SPHKAP, FNDC1, RBMXL3, WNT7A, COX7B2, SIGLEC15, MAGED4B, OTOP2, CCNI2, KCTD12, ETV3L, CXorf58, C22orf31, SLC17A1, SLC4A1, ITGB2, MBTD1, SERPINA5, CCL17, SEC14L3, CFI, NFKB2, C8orf89,
KLK3, UTS2B, LRRC24, IL2RA, HMGA2, LRRC63, TPX2, MUC20, CLEC2A, MMP20, ISLR2, HES2, C2orf78, KLLN, RNF133, BMP3, PRDM12, IL2RB, ICAM2, DLL4, ICAM5, POU3F2, CRIP2, SLITRK1, C2orf66,
PXT1, MT1M, CCNO, ANKK1, PATE2, C4BPA, CETP, DSCAML1, AGBL3, CDK17, WAS, MXRA5, SBK2, BTBD17, PYGO1, LRRC8D, TBC1D28, DLG2, SAMD7, MRPL23, BTC, RPL30, NUP58, PLLP, POLRMT,
DDX47, CEP68, KAT6A, DOCK2, PIGF, ERI3, PTPN3, DGKK, RNF144B, PSMD10, AAR2, PTPRN, RTL8C, COL25A1, POM121

Decreased expression (98):
RBMX CORIN LCN2 ATG9B AGTR1 SPON2 COL2A1 TTLL6 KIAA0232 MED9 FAM107A IRF2-DT GUK1 FOLR1 PDE7B PAX3 TNFRSF6B OLFM3 ASPA MSMP C11orf87 ENPP6 SERPINF2 VPS37D GAPDHS
KLK4 SLC25A1 SVOP GUCY1A1 FLACC1 MYH7B ADAP1 ALKAL1 OPTN GBX1 NTF4 KRI1 PIWIL1 PTGDS TNFRSF11B RAG1 PDSS2 RHOU JADE3 ZSCAN21 L1TD1 A4GALT GRHL3 DMPK DNM2
ZDHHC12 DHX35 EIF4A3 CLTB NSA2 MIER1 OTOGL ZNF296 ADAT1 DEPDC4 IL17RC SLC7A7 PANK2 SPRYD3 MYLIP NHS NOXO1 GYPE APOBEC2 WDR25 CDK12 NFKBIB SERPINH1 SNRK COX7C
BTN3A1 RIPOR1 CNTN5 SNIP1 URB2 TMEM165 CLCN3 MAST1 TPM2 BTBD8 ZNF621 GRID1 PPP4R2 NRN1L ANKRD10 OTUD5 XRCC3 ADAMTSL1 GADD45GIP1 EIF3A MBD2 BBS4 CACNA1C
